# cyclopenthiazide-4813

Organism: Homo sapiens
Source: Harmonizome dataset CMAP Signatures of Differentially Expressed Genes for Small Molecules
Set type: small molecule perturbation
Association: gene-small molecule associations by differential expression of gene following small molecule perturbation
Measurement: gene expression by microarray

Increased expression (100):
ABCB9, ACADS, ADGRB2, ATF6B, ATXN2L, BMP1, CACNA1H, CC2D1A, CCDC9, CEP164, CES3, CLCN7, CORO1A, CRAT, CRY2, CUL7, DNMT3A, DOK4, DPY19L1P1, FANCA, FCMR, FKBP8, FUT3, FZR1, GAMT,
GIT2, GRM1, HDLBP, HOXA4, HOXB2, IFI6, IFT27, IFT54, IGFBP5, IHH, IL4R, IL6R, ITM2C, KHSRP, KLHL22, KLHL3, LIN7A, LOC157562, LRCH4, LTB4R, MAP4K2, MAPK7, MBD2, MBOAT7, MEF2D,
MFSD11, MFSD12, MICALL1, MIER2, MMP11, MUC1, MUC5B, MVD, MXD4, MYL10, NABP2, NFKBIL1, NHERF2, NR4A2, NUCB1, P2RY11, PADI3, PCDH1, PCDHB13, PCNX2, PNPLA6, POLM, PPP2R5B, PRDM2, PXN,
QKI, RAD54L2, RELB, RPL7, RPS4Y1, SHOX2, SLC48A1, SMTN, SNCG, SRC, ST20, SUSD4, TBL1Y, TCF3, TNFRSF25, TPMT, TRIP11, UTRN, VARS1, WSB1, ZBTB48, ZC3H7B, ZNF282, ZNF358, ZNF609

Decreased expression (99):
- ACTR8 (actin related protein 8)
- ADPRM (ADP-ribose/CDP-alcohol diphosphatase, manganese dependent)
- AHR (aryl hydrocarbon receptor)
- ARID3B (AT-rich interaction domain 3B)
- B3GNT2 (UDP-GlcNAc:betaGal beta-1,3-N-acetylglucosaminyltransferase 2)
- BBOF1 (basal body orientation factor 1)
- BRIP1 (BRCA1 interacting DNA helicase 1)
- BTF3P12 (basic transcription factor 3 pseudogene 12)
- CASD1 (CAS1 domain sialic acid O acetyltransferase 1)
- CBR4 (carbonyl reductase 4)
- CCDC85C (coiled-coil domain containing 85C)
- CCNC (cyclin C)
- CD302 (CD302 molecule)
- CEP85 (centrosomal protein 85)
- CEPT1 (choline/ethanolamine phosphotransferase 1)
- CLSPN (claspin)
- CRIP1 (cysteine rich protein 1)
- CSTA (cystatin A)
- CTSV (cathepsin V)
- CYB5R4 (cytochrome b5 reductase 4)
- DBR1 (debranching RNA lariats 1)
- DNAJA2 (DnaJ heat shock protein family (Hsp40) member A2)
- DNAJB14 (DnaJ heat shock protein family (Hsp40) member B14)
- DYNC2H1 (dynein cytoplasmic 2 heavy chain 1)
- DZANK1 (double zinc ribbon and ankyrin repeat domains 1)
- E2F8 (E2F transcription factor 8)
- EIF2S3 (eukaryotic translation initiation factor 2 subunit gamma)
- ERN2 (endoplasmic reticulum to nucleus signaling 2)
- EXOC5 (exocyst complex component 5)
- FAM13B (family with sequence similarity 13 member B)
- FLCN (folliculin)
- FLJ21369
- FZD3 (frizzled class receptor 3)
- GALNT7 (polypeptide N-acetylgalactosaminyltransferase 7)
- GAN (gigaxonin)
- GATC (glutamyl-tRNA amidotransferase subunit C)
- GLMN (glomulin)
- GPN3 (GPN-loop GTPase 3)
- GTF2H3 (general transcription factor IIH subunit 3)
- GTF2I (general transcription factor IIi)
- GTF3C5 (general transcription factor IIIC subunit 5)
- HPS5 (HPS5 biogenesis of lysosomal organelles complex 2 subunit 2)
- IFRD1 (interferon related developmental regulator 1)
- INO80D (INO80 complex subunit D)
- JHY (junctional cadherin complex regulator)
- LRCH1 (leucine rich repeats and calponin homology domain containing 1)
- MAFB (MAF bZIP transcription factor B)
- MBNL3 (muscleblind like splicing regulator 3)
- METTL16 (methyltransferase 16, RNA N6-adenosine)
- MINDY3 (MINDY lysine 48 deubiquitinase 3)
- MOCS3 (molybdenum cofactor synthesis 3)
- MTM1 (myotubularin 1)
- NCKAP1 (NCK associated protein 1)
- NDUFAF7 (NADH:ubiquinone oxidoreductase complex assembly factor 7)
- PCMTD2 (protein-L-isoaspartate (D-aspartate) O-methyltransferase domain containing 2)
- PDCD10 (programmed cell death 10)
- PEX26 (peroxisomal biogenesis factor 26)
- PPCS (phosphopantothenoylcysteine synthetase)
- PPM1E (protein phosphatase, Mg2+/Mn2+ dependent 1E)
- PUS7L (pseudouridine synthase 7 like)
- RAD51AP1 (RAD51 associated protein 1)
- RAP1A (RAP1A, member of RAS oncogene family)
- RFX7 (regulatory factor X7)
- RIDA (reactive intermediate imine deaminase A)
- RNF146 (ring finger protein 146)
- ROM1 (retinal outer segment membrane protein 1)
- SCAI (suppressor of cancer cell invasion)
- SCYL2 (SCY1 like pseudokinase 2)
- SEC24B (SEC24 homolog B, COPII component)
- SGK1 (serum/glucocorticoid regulated kinase 1)
- SGPP1 (sphingosine-1-phosphate phosphatase 1)
- SKI (SKI proto-oncogene)
- SLBP (stem-loop histone mRNA binding protein)
- SLC30A1 (solute carrier family 30 member 1)
- SLC35A5 (solute carrier family 35 member A5)
- SLC44A1 (solute carrier family 44 member 1)
- SPINK5 (serine peptidase inhibitor Kazal type 5)
- TAF13 (TATA-box binding protein associated factor 13)
- TAF1A (TATA-box binding protein associated factor, RNA polymerase I subunit A)
- TANC2 (tetratricopeptide repeat, ankyrin repeat and coiled-coil containing 2)
- TICAM1 (TIR domain containing adaptor molecule 1)
- TMEM230 (transmembrane protein 230)
- TMEM254 (transmembrane protein 254)
- TRMT11 (tRNA methyltransferase 11)
- TRMT1L (tRNA methyltransferase 1L)
- TUBA3C (tubulin alpha 3c)
- TWSG1 (twisted gastrulation BMP signaling modulator 1)
- UBE2NL (ubiquitin conjugating enzyme E2 N like (gene/pseudogene))
- UBQLN4 (ubiquilin 4)
- USP6NL (USP6 N-terminal like)
- ZBED8 (zinc finger BED-type containing 8)
- ZNF107 (zinc finger protein 107)
- ZNF273 (zinc finger protein 273)
- ZNF428 (zinc finger protein 428)
- ZNF652 (zinc finger protein 652)
- ZNF665 (zinc finger protein 665)
- ZNF669 (zinc finger protein 669)
- ZNF675 (zinc finger protein 675)
- ZW10 (zw10 kinetochore protein)
